FAM111A
Homo sapiens, CM4AI KOLF21J CRISPRi Gene Perturbation Atlas, Harmonizome

Up-regulated genes (204):
ABCA10 ACOD1 ACYP1 ADAMTSL5 ADCK2 AGR2 AIRE AKR1C2 ALOX15 ALX3 ANKRD2 APC2 ASB9 ATG12 ATP10B BARHL1 BNC1 BPIFB4 C10orf67 C8orf74 CA5A CARD16 CD1D CD38 CFAP99
CGB7 CHRD CHRNA10 CHRND CLCNKA CLDN14 CNOT8 CPHXL CPXCR1 CPZ DHRS7C DNAAF11 DNAJC22 DRD2 DSG3 DYNC1I2 EBF2 ECM1 ELANE EMC10 ETHE1 FAM163A FAM76A FCN3 FGFBP1
GABARAP GABRR2 GAPDHS GATA1 GCM1 GCNT2 GCNT3 GIP GJC2 GLOD5 GPR137B GPR33 GPR35 GPX2 H1-8 H2BW2 HAL HHATL HLA-DMB HLA-DOB HMGB4 HMGCLL1 HNMT HP ICAM2
IGF1 IGFL3 IGSF23 IGSF9 IRX1 KCND3 KCNF1 KCNT1 KIAA1755 KIF21B KIF4A KLF7 KLHDC1 KMO KRT78 L3MBTL1 LANCL2 LOC107986837 LOC122319696 LOC122539214 LRCOL1 LRRC10B LRRC32 LRRC55 LRRC56
LRRC61 LY6H LYPD6 MAG MAMDC4 MC1R MLANA MMP20 MOGAT3 MPPE1 MRPL58 MS4A12 MS4A4A MSMP MUC16 MUCL3 NANOS2 NDP NR1I3 NXPH3 OAZ3 OR2A1 OR2AG1 OR5A1 OR6J1
OR8A1 ORM1 OSR2 OTP P2RX6 PADI6 PAX3 PDSS2 PGAM4 PGR PIGZ PIWIL1 PKDREJ PLA2G2C PLAAT4 PLCXD3 PLPP4 POTEI PRKAG3 PRSS50 PTH1R PTH2 RAB7B RAB9B RASAL3
REELD1 RELL2 RLIG1 RNF224 RP1 RTN4RL1 S100A14 SAA1 SCEL SEPTIN9 SFMBT2 SLC26A1 SLC38A8 SLC39A12 SLC4A9 SLC5A1 SLC5A8 SMIM31 SMLR1 SMYD1 SNX11 SPDYE2B SPDYE9 SPRN SRCIN1
ST8SIA4 SUFU SUN5 SYNDIG1L SYT15B TAS1R2 TAS2R46 TEX2 TEX38 TLE6 TLR5 TMEM276-ZFTRAF1 TMEM31 TNFSF10 TNS4 TRIML2 TTLL10 TUNAR UMOD UMODL1 WDR27 YIPF7 ZNF227 ZNF285 ZNF587
ZNF609 ZNF665 ZNF717 ZNF853
